Perturbed factor: GATA2 (DataSet_02_28)
Species: Homo sapiens
Database: KnockTF
Method: differential expression after knockdown or knockout of a transcription factor or cofactor; direction is not given

Most changed genes, in the source's order (500):
PSD3, LILRB1, SCNN1B, BNC2, LOC100240735, DPP6, MOG, CHIT1, NOVA1, STAB2, GRIK3, ESR1, PARVG, MUC6, CNDP1, PADI1, NOS1, KRT78, B3GALT5, ATP6V1G2, ADCYAP1R1, PAWR, ZHX2, SIDT1, GDPD4,
ISM2, DPYSL5, A2M, FAM20C, TNS4, DOCK1, NEK10, MRO, TMEM174, TAGAP, BCL11A, MYO7B, STOX2, CD300LG, LILRB4, SNAP91, CLEC5A, LIN7A, GCNT1, BCAR4, PODN, HUNK, NAALADL2, LOC339803, PRG4,
PKHD1L1, SECTM1, GPR62, GGTLC2, CALCRL, ZNF462, SRL, B3GAT1, COL16A1, NPAS3, KIF25, LPP, GRAMD1B, TNC, ITIH2, RIMS4, TMEM105, SLC22A6, IGFBP2, ENOX1, INMT, AMOTL2, MPPED2, CHRNA3, KCNIP3,
CYP1B1, EGFR, RGS6, PRELP, LOC388942, CACNG4, GNLY, NSG2, TMEM26, VCAN, APOA2, PRTG, KCNH6, CD34, KLKP1, LSP1, SLC4A4, PHEX, KLK9, RUFY4, MFAP3L, JAG1, PMEPA1, DTX1, RGS8,
FCAMR, INSYN2B, TRIM31, PKD1L1, GOLGA6A, KLK5, IGSF22, RPL31P11, RASGRF1, PADI3, HSF5, RBM44, TMEM132C, CCDC190, PAX5, OR11A1, PCBP3, ADA2, EPB41L4A, ABCG5, SYN2, SHE, ACSM2A, TLX1NB, CYP26B1,
LOC643733, GPC5, NRXN1, USH2A, BARX2, PDE6C, LRAT, YAP1, LGSN, ABCC8, SFTPB, NKAIN1, NRCAM, TMEM130, SLC5A10, USHBP1, CLDN14, EFEMP1, CDYL2, OR1D2, KCNJ18, KIR2DL1, MATN3, HKDC1, ITGA11,
ST3GAL6, CLIC5, DPYSL3, KCNJ2, GRM4, ALOX15, GRIK2, MYO1H, MYT1L, RBP1, AGXT, IGFL2, OR4D9, KRTAP5-3, PAPPA2, SLC5A11, FGF12, MMRN1, EPS8, CYP4F8, COL25A1, CCN6, AMOT, PROM2, ACOX2,
GPR148, LMCD1, HSD17B2, TGFB2, MYO5C, SYCP3, LGI2, PCSK1, PLD5, WBP2NL, UBL4B, LTA, POU5F1P3, SULF1, VRTN, WWC1, GRIA3, ITIH3, LDB2, SIGLEC15, FA2H, NPTX2, MTUS2, UNC80, GRHL3,
TMEM63C, EFCAB5, ALOXE3, SH2D1A, UPK2, ATL1, SLC22A7, CRX, INPP4B, NR5A2, NRP2, CD244, HSPA2, FST, TMCO5A, ATP4A, ROBO4, CDH3, MGLL, SEMA3C, P2RY10, ATP6V0A4, RIPOR2, TEKT3, EDN2,
KDR, SLC13A5, IL22RA1, GABRA2, ABCA9, ACAN, MYO1A, WDR87, LRRC15, LEP, TEDDM1, ETV3L, SPON1, CATSPERB, ABCG4, GALNT17, TUBA3E, MBP, TBC1D29P, MYO10, MRGPRX2, PLXNA4, DNAH9, SEZ6L, LOC100289650,
LOC284632, BMP7, NRN1, CXCR1, ELSPBP1, KCNV2, KCNQ1, C9, TIAM1, C10orf67, EPHA1, C1QC, CYP8B1, ANKK1, ZFP2, FHL1, LIMS2, FER1L4, ITGA6, COL20A1, ZNF423, NECAB2, CCNP, SLC1A2, WDR38,
SLC24A4, CYP1A2, TGM4, FBXO40, CELP, UMODL1, ARSI, KRT14, PLA2G2A, SELL, PCDHA10, ANTXRL, GZMB, CMTM7, HIGD2B, DBIL5P, KLHL33, FLJ42393, NHERF4, CSH1, CRIP3, ALDH8A1, ZNF135, CSH2, KRTAP5-8,
RAPGEF4, XKR9, GLOD5, DTX3, STK31, SPSB4, ABCA4, GPR32, AP1M2, FRY, RDH8, ATP8B1, CAPN11, MOBP, CACNB4, RAET1K, KLK3, SLC34A1, ZMYND15, BOLL, IGDCC3, PRICKLE1, IRF5, OPN1SW, OR10P1,
SHBG, AFAP1L1, HK3, ZNF704, KCNJ10, SIRPB2, ATP1A2, HPCA, MIXL1, DCC, OR1K1, OR1E2, ENAM, PRPS1L1, PTP4A1, LGI3, PIK3R5, CADM1, AK7, LIMS3, CALY, THSD7A, ADCY2, SIGLEC1, SLA2,
PCDH11X, RFX4, HRG, SLC16A7, TTLL9, CHRND, GPR65, MYOM3, RBMS3, NR1I2, GFRA1, CACNA2D1, NRG1, FAM131B, TM4SF18, SPMIP6, GLB1L3, HTR3A, VAT1L, LINC02915, HEPHL1, ODF4, NKAPL, FAT4, SLC22A25,
COL27A1, EBF2, PNMA2, ITPK1-AS1, ADRA2B, GEM, KCNE1, POU5F2, LY9, HGFAC, RAB36, SLIT2, AZGP1, MED12L, SGSM1, PRSS45P, ATXN1, HBB, SPNS3, ERMN, DNAH12, CX3CL1, SEZ6, CAV3, ZFP28,
CREB3L3, UPB1, CPN1, JPH2, CTNND2, OR7G2, DNAJB7, MMEL1, TSHZ3, WNT4, ALDH3B2, CBY2, LRRTM4, C2orf72, LINC01816, HTR3E, SPATA31J1, MRGPRG, H4C12, DLX6, MYOC, LCT, TAS2R3, CGNL1, FAM124A,
CCDC144BP, KLHL10, DCLK3, TXLNB, RAPSN, UGT1A6, OR10K1, DIO2, RGR, LRP2, PDE1C, WNT9B, DMGDH, KANK4, KIF2B, PM20D1, CDS1, SOAT2, DNAI2, NOG, BTBD17, SMO, PARP15, COL4A6, FMN1,
LY6G6C, KIF19, ZIM2, KIF6, ANKRD20A4P, NLRP12, CLMB, KRT19P2, FRMPD1, KCNQ2, CDH6, VSX2, MTUS1, ENPP2, SLC47A1, CACNA1C, CATSPERT, TCHH, ALDH7A1, FZD6, ZMAT4, CLDN2, GSDMA, SLC22A11, BDKRB2,
GDNF, UMOD, FPR2, NPTX1, ARRDC5, MRGPRD, TCEAL7, KLF17, PLPP1, CTTNBP2, ANKRD53, CXCR4, GPR142, RNF126P1, FMOD, GBX1, ALK, LY6G6D, TMTC1, NRSN1, HLA-G, EPS8L3, TBX21, FBN3, CELA3A
